Organism: Homo sapiens
Source: Enrichr library Sciplex Drug Perturbation Signatures 2025
Set type: genes differentially expressed after treatment with a drug or compound
Resource: https://jaspar.elixir.no/

Up-regulated or higher (500):
SLC67A1, GPR107, LMNA, VTI1A, CLDND1, MOSMO, FLNB, KATNIP, KNTC1, SSBP2, CENPF, NPEPPS, AURKB, PMS1, PBX3, RPL19, EIF3H, NCAPG, NIPBL, FAM13A, SYAP1, SMARCE1, CHCHD2, S100A6, JPT1,
MED13, GSE1, MYADM, TASP1, NDUFA2, GTF2F2, IQGAP3, NAP1L1, NCAPD2, KRT86, PARK7, FAT1, DTL, CIAO3, CKAP5, BSG, ACTG1, YWHAZ, KNL1, KIF4A, NRP1, NR3C1, YAP1, KRT8, GNPDA1,
RSRC1, AP2B1, UBL4A, METTL8, PRR11, TLN1, SNX13, RPL23, SLC3A2, SEC11A, ABTB3, RAD18, UQCR11, PPP3CA, MRC2, BCL11B, STK4, SLC23A1, KIAA0232, FBXW4, ROCK1, PHB1, ARID4A, PTPDC1, LMF2,
ZCCHC2, PRDX5, PLEKHA6, EPC1, POM121C, LMAN2, CLDN2, MYO1E, TGFBRAP1, NBEAL1, MARK3, EVA1C, SLC4A7, ITGA6, CIB1, NUMA1, MGME1, RAD51B, PUS7, RBPMS, ZNF254, AUH, GGA2, BMP6, CALR,
PLD5, TUT7, TK1, HNRNPD, MUSK, TMEM117, RAB40C, GLI2, KIF2C, PIK3C2A, GPX2, ZNF462, TM4SF1, CCDC82, E2F3, KRT7, RXYLT1, ITGB1, SMC3, RPL27, ITCH, CORO1B, FLNA, DDX52, CUTA,
ATP1B1, WWTR1, CALU, SH3D19, CPLANE1, MAST2, CLASP2, PTOV1, RDX, PIR, UXS1, ANXA8L1, GRB2, FBXO34, MUC5AC, SERGEF, SMC5, MMAB, S100A10, FN1, SYT1, RPLP1, NPLOC4, ANXA1, COL5A2,
DSTN, IKBIP, TMEM41B, NUP98, GCNT2, H3-3B, SLC38A9, ALDH3B1, ZNF207, TGOLN2, ECE1, SLC6A6, DIS3L, PLS1, TJP1, RPL15, SREBF1, ACTR2, ASPH, HECW1, GRSF1, AFF1, USP9X, RTN4, DIDO1,
SEPTIN11, MCTP1, NFAT5, MAP4, EHD2, ARMH3, ELOVL5, RRBP1, RPLP0, ATE1, SCAF11, RPS20, WDR48, PRRC2C, TCAF1, LAMC1, USP3, DAND5, ADAR, HUWE1, BRCA1, LCOR, NUCB1, STX2, EPDR1,
FADS2, IGF1R, HS2ST1, HAGH, UGGT1, C1S, NRCAM, HADHA, PUM1, TTL, APTX, UBE4B, NFIA, RAB10, ARHGAP24, MAGI3, RPS6, MYBL2, HSPG2, TUBB, HELZ, CPEB4, ENSA, BNIP2, ACADVL,
TBK1, CUEDC1, HMBOX1, PEAK1, LIMS1, KPNA3, DOCK1, TOB1, NIPA1, HSPA5, HNRNPR, SLX4IP, RNASE3, TOP2A, MPZ, PDCD11, RBL1, R3HCC1L, COX6C, ACSL3, NRDC, DDX17, RPL3, FRMD3, RALGAPA2,
RPS17, ATL3, RPL37, UBR1, RAB2A, CCDC14, PYGO1, CBX3, LINS1, SIGMAR1, NOTCH3, CCT7, SRGAP2, HNRNPU, MAGT1, RPS27A, CAPZB, NQO1, NOP56, RPS23, SOS1, FASN, POLR3A, ANXA11, EIF4G1,
HACD2, CHD4, CADM1, GATAD2B, ARL15, UBA1, CPNE4, PDIA6, CD63, ASAP2, RPL28, RPS7, STAG2, PTBP1, RREB1, ADPGK, RPS11, POLE, KIF21A, AFAP1L2, DHCR7, TENT2, TBC1D14, NUP107, GAB2,
SPTLC2, SMIM14, LARGE1, FTL, GNAQ, SLC25A1, BTN3A3, EZH2, TBC1D16, LASP1, MYO5C, PPP2R5E, ASPM, HSP90AA1, EML4, CRY1, RRM2, RNFT2, GPS1, ATP1A4, RPS21, ALDH7A1, PDE7B, MGST1, NT5DC3,
SEL1L, BHLHE40, RHOA, CDYL, NCAPG2, P4HB, PSMD1, PDLIM5, PRKCE, ECPAS, KLF7, KAT6A, BMPR1A, TMEM245, BAZ1A, ACLY, ZNRF3, ST3GAL2, PRDX4, SRC, LMTK2, ELMO1, DDX6, BCAP31, FOXP1,
WWC1, CEP55, CLSTN1, MAP3K20, LRBA, USF2, TMEM43, IQGAP1, CSPP1, KRT18, NUDT19, RABGAP1L, SNAP25, AURKA, RPS3, CNNM1, TPI1, ANXA5, ATRN, MYO19, RGS20, AKR1C2, ARHGAP18, LDLR, ZC3H7A,
HNRNPA2B1, ARHGAP11B, RPL31, GNB1, EDEM2, ATP2A2, USP37, ARRDC2, AFG2A, RPS24, CLYBL, ATP5MC1, ITPR2, HM13, ETV6, SIL1, TFDP2, CEP128, WDHD1, NUP214, PKM, APBA2, DPP9, PSMA1, MRTFA,
CMSS1, CENPO, DST, CHD1, UBB, MCM4, OAZ1, CCT2, AHNAK, LATS2, SERINC5, SMARCC1, HSPA4, CYBC1, NAMPT, IMMT, SF3A3, WWC2, HSP90B1, EMC10, IFFO2, SLC1A5, ZRANB3, DNAJC5, RRP7A,
SMC4, VWA8, ALDH3A1, CLU, TMSB10, TUT4, RCAN3, KTN1, PLCH1, LITAF, PA2G4, RPLP2, CYCS, KPNB1, FBL, PLOD1, TAGLN2, SLC12A2, RPS14, HERC2, PGRMC1, RBM47, YTHDC2, PCBD1, ZBTB35,
HNRNPDL, CBX5, ATAD2, RPS19, TAF3, FKBP3, NDUFB9, EIF3B, STRA6, PHACTR4, SPTBN1, CANX, TCF7L2, ALDH1A1, RPL36, MAP3K2, ASXL2, TIMM50, MLEC, ERLIN1, ABLIM1, NEO1, IER3, NRIP1, MYO1B,
VEZT, COBL, NAA25, COP1, DAG1, POU2F1, UBC, NSRP1, GPAT4, MPG, MARK2, PANK2, KMT2E, IGSF1, HNRNPF, AGR2, NT5C2, BPTF, SEMA3A, WNK1, AXL, ATP2B1, PARD3, SCAND1, SRGAP1

Down-regulated or lower (500):
CMIP, SINHCAF, LDLRAD3, BCAS3, ELP3, DSCAM, CHST11, AKAP10, FMNL2, ZFC3H1, NUMB, KHDRBS1, FOXM1, ACTN4, ARHGAP5, SPINT2, SMAD2, MAML3, MSRA, HNRNPUL1, LRP1B, FGFR1, THSD7A, AAK1, GPRIN3,
THADA, AHNAK2, TNKS2, JMJD1C, LRP6, TNRC6B, TMTC2, NRG1, SPIRE1, ARHGAP26, DNAAF9, MAP4K4, DLGAP4, ABCD3, TNS3, ZSWIM6, CSGALNACT1, SLC22A3, APP, DDX10, PARVA, MON2, PCM1, MEF2A, EPC2,
GRAMD1A, MYO18A, ANXA2, UBE3C, EEF2K, LRIG1, RPS6KC1, GRAMD1B, DLGAP3, TNRC6A, TMEM184B, GGNBP2, MAP2K4, ELOF1, CORO2A, MLPH, MSI2, TLN2, MED29, OSBPL10, EIF4A1, RPL29, DUSP5, HMGA1, SPG11,
CRK, RFX3, ZNF331, CNTN1, CBFB, SELENOI, FBXL17, ASH1L, BCCIP, URI1, TFCP2, OPHN1, PLAUR, ANKS3, UBA6, SLC7A11, MDM2, CTSD, LSG1, NSMCE2, FTO, PKN2, SF3B1, ATIC, CSNK2A2,
CCAR1, PDE10A, MUC5B, PECR, PDE3A, CDC27, ATOSA, PGK1, GLYR1, HIVEP1, PTBP3, CHD8, RNF149, SERINC3, UBXN4, TRAF3, KCNT2, RANBP10, MTHFD1L, BTBD7, POC1B, EPHX1, RICTOR, BAIAP2L1, THRB,
TPCN1, FERMT1, PRKCA, ABCC3, CNTNAP3B, PAPOLA, KIAA1958, CYB561, PLEC, LLGL2, GPC6, TRERF1, RAP1GAP2, RABEP1, BICD1, NUP153, RSF1, MYO10, CHORDC1, ENO1, TBC1D4, RHPN2, XIAP, SIN3A, ACER3,
FAM168A, CLIP2, TATDN1, NBEA, EYA4, PSMD5, TAF1, PELP1, ANAPC7, NRF1, PTK2, PDE8A, PHGDH, ZFHX3, NME7, ANXA4, VSIG10, TXLNG, PHC3, SFXN5, EDARADD, JAZF1, VPS13A, LIMCH1, PAWR,
IRS2, HORMAD1, H2AC6, ST6GAL2, TBL1XR1, CTNNA1, KHDC4, RPRD2, HIP1, TUBGCP5, DOCK5, KIF13A, PPP2R2A, KRT81, ADAM9, WWP2, FAM107B, HIPK2, RAB7A, PPP1R12B, TTC7A, PRKCSH, TASOR2, ATM, DSCAML1,
DNAJC1, KPNA1, VOPP1, IGFBP4, ABI2, N4BP2L2, CDK8, MORF4L1, CDC42BPA, BRD10, GMDS, GEN1, XRN1, DHX57, CACNA2D1, NAP1L4, SHTN1, EIF2B3, SGCD, FBXL7, VCL, FAF2, PEX14, SERPINA2, PTPRF,
NOVA1, PHF20, RSPO3, DENND4A, CNOT2, GRB10, DHRS3, PLCB1, NTN4, FRYL, OLA1, CDK17, BICC1, TOM1L1, P3H4, LRIF1, MVP, PTP4A2, TRPC1, ATP9A, SPPL3, DENND4C, XYLT2, GPRC5A, S100PBP,
BMPR1B, ATAD2B, WDR59, MBTPS2, MARCHF7, ABCC4, OSGIN2, TRIM37, RNGTT, SLC38A2, USP34, PDE7A, MAPK8IP3, PPARA, SLC25A2, AP3B1, MIA2, DIP2B, GALNT1, SMU1, RASAL2, RALGAPA1, LGR4, NFATC3, PCGF6,
SEC31A, THOC2, ARHGAP12, SUPT3H, PBX1, ADNP, GTF2IRD1, YY1AP1, ZKSCAN1, PTPRJ, PUM2, GOLGA4, SAP130, PLEKHA5, KDM6A, GALNT10, SHANK2, PSMD11, AVL9, AGO2, ZMYM4, PTPRK, YWHAQ, SERPINB1, STYXL1,
TAOK1, HP1BP3, PTPRG, PCNA, MLLT3, XPO6, LPP, CCDC88A, SLC16A3, RALY, WDR82, PLA2G4A, AKAP13, WDPCP, KIAA0319L, EMP3, RACK1, PCDH9, SETBP1, GFPT1, CHD7, PSMD13, FAM13B, HERC4, PCDHB16,
CUX1, MPHOSPH9, PARN, SLC39A11, IGF2BP3, TNFRSF10B, RAB11FIP3, PTGR1, FHIT, AHCYL1, PDXK, TTC19, RHOBTB1, AP1M2, ANKIB1, GPCPD1, GOSR1, TTC6, LRP8, LDHA, NCOA1, JARID2, GBE1, SRSF4, DCAF6,
EIF5B, FBXO11, USP11, EPB41, ARHGEF2, RCOR1, NETO2, YIPF4, RNF216, GRB14, UBE2K, CEP350, CALCOCO2, ABHD12, UNC13A, OSBPL9, DNAJC11, FBXO17, UBN1, RPL36A, EREG, MGLL, BRWD3, IARS1, POGZ,
TBC1D17, NIPSNAP1, TRA2A, SLC7A5, ASAP1, DUSP4, ABCB7, CACNA1D, PNISR, HIBCH, PPP6R3, TFPI, LTBP1, TBL1X, ZER1, PI4KA, SCAMP2, MAP3K3, PLD3, ANKRD27, HSPD1, TFAP2A, VCAN, ZCCHC7, GPAT3,
SMOC1, MACROH2A1, ARIH1, PPP1R21, NPM1, RNF145, SP3, GOLGA2, SLC20A2, NRSN2, BCL2L1, KLF3, LURAP1L, ANKRD28, TTC28, EIF2S3, RORA, CFAP44, DNM1, ANK3, SEC23A, KYNU, EZR, NPAS2, METTL16,
MYO9A, ATXN3, TXNRD1, NR5A2, RFX1, CTTN, CCNK, GSPT1, PSMD14, NFE2L2, ILKAP, B4GALT1, PDAP1, SYT17, PFN1, DRC8, TMOD3, VPS13B, SIPA1L3, BABAM2, UTY, ACACA, GAREM1, NDRG3, PCED1B,
MPZL1, IBTK, SLC25A3, MKLN1, NDUFS1, FBXW8, WDR73, PARD3B, CTNND1, RFX7, SLC2A13, ANTXR1, CA12, FOSL1, NCOR1, DAPK1, ABCC2, NMT1, XPO7, JDP2, INTS10, MIPOL1, SNRPD3, PACS1, ATXN2,
SPRED2, SMAD3, TRPM7, LIMA1, FCGBP, USP54, PDIA5, RIN2, RPL32, ASCC3, CNTNAP3, AFDN, PDE4D, AARS1, SLC25A13, SEPTIN7, S100A4, JAG1, HGSNAT, CAPN2, ACBD6, TLK1, RPL30, EIF3K, DDX50

Gene set: A549 TUBASTATIN A HCL 1ΜM 24H
